Gene set: CPC001 VCAP 24H-ryuvidine-10.0
Species: Homo sapiens
Database: Enrichr library LINCS L1000 Chem Pert
Set type: genes differentially expressed after treatment with a drug or compound
Resource: https://clue.io/

Up-regulated or higher (110):
C11orf71 AASS BMP7 OTUB1 ZNF132 PAGR1 MYCBP NRTN QKI PTPRA ICMT NHLRC2 TMEM255A ZYX ITGA2B BECN1 AGK CDC14A CXCR4 URI1 NRSN2 ZNF839 ZRSR2 RASGRF1 CETN1
AMELY DERA ALOX5AP TNFRSF11B DCAF11 CCDC25 API5 HSPA13 PDE4DIP CDYL CD44 ATP2A3 AMDHD2 ZNF862 ZNHIT1 KCND3 ASMTL SYNE2 DNAI2 DGCR6L CCKBR FBRS ADO APBB2 DCAF8
TMEM144 TMEM267 ITCH C6orf15 AKR1B1 ZNHIT3 XPNPEP2 ARHGAP28 NPM1 CEP290 FGA ACAA2 CELF2 CLCNKB PNLIPRP2 CD24 IPO9 PRCP ATP6V0E1 MAP4K5 ARID4B ABCF2 HADHA PNOC HDC
CUL5 CPNE6 CHD8 PRKCH ATG10 PMS2P3 CCDC59 DCUN1D4 ARHGAP19 FAM234B TPI1 CLOCK KRT84 NRCAM ZNF79 ZNF787 CCND2 BAZ2A PSRC1 MAPKBP1 ZDHHC6 ZNHIT2 GLP2R ZSCAN12 ABCC6
ZNHIT6 USP29 ZPBP PTMA ARHGAP22 TBC1D31 BTN3A2 CASP6 ZNF783 LPCAT4

Down-regulated or lower (65):
- ADGRE5 (adhesion G protein-coupled receptor E5)
- AOX1 (aldehyde oxidase 1)
- APOC1 (apolipoprotein C1)
- APP (amyloid beta precursor protein)
- ARL4C (ARF like GTPase 4C)
- BAD (BCL2 associated agonist of cell death)
- BAX (BCL2 associated X, apoptosis regulator)
- BEGAIN (brain enriched guanylate kinase associated)
- BEX4 (brain expressed X-linked 4)
- C19orf53 (chromosome 19 open reading frame 53)
- CCNL1 (cyclin L1)
- CDHR1 (cadherin related family member 1)
- CETN3 (centrin 3)
- CHRNA3 (cholinergic receptor nicotinic alpha 3 subunit)
- CLNS1A (chloride nucleotide-sensitive channel 1A)
- CMPK1 (cytidine/uridine monophosphate kinase 1)
- CNGB1 (cyclic nucleotide gated channel subunit beta 1)
- CNOT6 (CCR4-NOT transcription complex subunit 6)
- COL4A3 (collagen type IV alpha 3 chain)
- CPNE3 (copine 3)
- CR2 (complement C3d receptor 2)
- CRIPT (CXXC repeat containing interactor of PDZ3 domain)
- CSPG5 (chondroitin sulfate proteoglycan 5)
- CTSL (cathepsin L)
- DFFA (DNA fragmentation factor subunit alpha)
- DHFR (dihydrofolate reductase)
- DKFZP434A062 (uncharacterized LOC26102)
- DMAC2L (distal membrane arm assembly component 2 like)
- EAF2 (ELL associated factor 2)
- EML3 (EMAP like 3)
- ENOPH1 (enolase-phosphatase 1)
- EPS8L1 (EPS8 signaling adaptor L1)
- FADS2 (fatty acid desaturase 2)
- FEN1 (flap structure-specific endonuclease 1)
- FKBP14 (FKBP prolyl isomerase 14)
- GMFB (glia maturation factor beta)
- GNB1L (G protein subunit beta 1 like)
- IGFBP1 (insulin like growth factor binding protein 1)
- IL17RC (interleukin 17 receptor C)
- LLPH (LLP homolog, long-term synaptic facilitation factor)
- LOC220594
- MAP2K2 (mitogen-activated protein kinase kinase 2)
- MEIS3P1 (Meis homeobox 3 pseudogene 1)
- MPC1 (mitochondrial pyruvate carrier 1)
- MT1G (metallothionein 1G)
- MTMR7 (myotubularin related protein 7)
- NBR1 (NBR1 autophagy cargo receptor)
- NCR3 (natural cytotoxicity triggering receptor 3)
- NR2E3 (nuclear receptor subfamily 2 group E member 3)
- NUP205 (nucleoporin 205)
- ODR4 (odr-4 GPCR localization factor homolog)
- OXCT1 (3-oxoacid CoA-transferase 1)
- P4HA2 (prolyl 4-hydroxylase subunit alpha 2)
- PIK3C2B (phosphatidylinositol-4-phosphate 3-kinase catalytic subunit type 2 beta)
- PLCB3 (phospholipase C beta 3)
- POLB (DNA polymerase beta)
- POU3F2 (POU class 3 homeobox 2)
- PPFIBP1 (PPFIB scaffold protein 1)
- PVALB (parvalbumin)
- PVR (PVR cell adhesion molecule)
- RALBP1 (ralA binding protein 1)
- RNASEH2A (ribonuclease H2 subunit A)
- SPTAN1 (spectrin alpha, non-erythrocytic 1)
- TXNRD1 (thioredoxin reductase 1)
- ZNF586 (zinc finger protein 586)
